Organism: Mus musculus
Source: Enrichr library RNAseq Automatic GEO Signatures Mouse
Set type: genes differentially expressed between conditions of a GEO RNA-seq study

Up-regulated or higher (250):
Abca1, Abhd14b, Acox3, Adgrg1, Aff1, Ahnak, AIM1, Akap13, Akap9, Akna, Aldh1l1, Ankhd1, Ankrd1, Ankrd11, Ankrd50, Aox1, Arhgap27, Arid1a, Arid1b, Arrdc2, Art3, Art4, Asxl1, Atxn2l, Axin1,
Bach2, Bahd1, Bcl2l1, Bcor, Brd2, Brd4, Calcoco1, Casc3, Ccpg1, Cd300lg, Cdc42ep4, Cep164, Cfap43, Chd2, Chd4, Cic, Cirbp, Ciz1, Clip1, Cln6, Cmip, Cnppd1, Col28a1, Corin, Cpt1a,
Crebbp, Csnk1e, Csrnp1, Ctdsp2, Cyp2d22, Cyp4f13, Dctn6, Ddit4, Dennd1a, Depp1, Dhrs3, Dis3l2, Dlgap4, Dock9, Dop1b, Dpyd, Dsg2, Dync1h1, Eef2, Eef2k, Efna5, Eif4b, Elk4, Ell, Ep300,
Epc2, Eya2, Ezh1, Fam117b, Fasn, Fat4, Fbrs, Fbxl20, Fkbp15, Foxo3, Foxo4, Fryl, Gatad2b, Gbp4, Gcn1, Gfra1, Gigyf1, Glul, Gm7331, Golgb1, Golm2, Gpi-ps, Gse1, Gstm1, H1f2,
H2-T23, H6pd, Hectd4, Herc2, Hgs, Hipk1, Hmgcs2, Hpn, Hsd17b11, Ids, Ifit2, Igf1r, Il20rb, Il4ra, Inf2, Inpp5k, Irf2bp2, Jade2, Kat6b, Kdm3b, Kdm4a, Kdm4b, Kdm6a, Kdm6b, Klf13,
Klf15, Klf3, Klf6, Kmt2d, Krabd3, Lrch4, Lrrc2, Lrrc45, Lrrc61, Maf1, Maml1, Map7, Mapk1ip1, Med13l, Mfsd6, Mical1, Mt1, Mt2, Mxd4, Mxi1, Mycbp2, Myh11, Myh14, Myh7, Mylip,
Myom2, Nckap5, Ncoa2, Nfat5, Nipal3, Nop53, Notch1, Notch2, Nub1, Numa1, Nup214, Odf2, Or2v1, Os9, Patj, Pcif1, Pcmtd2, Pcnt, Pcnx3, Peli1, Pim3, Plcg1, Plin3, Pltp, Pnpla2,
Pnpla7, Polr2a, Pom121, Prmt2ip, Ptpn14, Ptprb, Ptpre, Pxn, Qtman, Rab43, Rara, Rasa4, Rbbp6, Retsat, Ripor2, Rnf114, Zfp36, Rreb1, Safb2, Sart1, Sbk1, Scd4, Sec16a, Serpinb6b, Sertm2,
Setd1a, Sgk1, Sipa1l3, Slc27a1, Slc60a1, Slc6a6, Slco2b1, Smarcc2, Snrk, Snrnp200, Srrm2, Srsf5, Stim1, Sult1a1, Supt5, Supt6, Tacc2, Tap2, Tbc1d22a, Tet3, Tln1, Tmem245, Tnrc6c, Tob2, Trabd2b,
Trp53i11, Trrap, Ttll5, Ubr2, Ubr4, Vps11, Vps13d, Wdr45, Wiz, Wwp2, Xpc, Ypel3, Zc3h4, Zc3h6, Zer1, Zfp592, Zfp646, Zfp704, Zfp777, Zfyve26, Sp2, Zswim4, Zswim6, Zswim8, Zzef1

Down-regulated or lower (250):
Aard, Adamts19, Alas2, Aldh1a2, Alkbh7, Anln, Anxa3, Aph1b, Armh4, Arpc5l, Atp5f1e, AW209491, AW551984, Bag2, Bche, Bcs1l, Bloc1s2, Bnip2, Bpgm, Brk1, C9orf72, Cab39l, Ccdc69, Ccdc90b, Ccnd1,
Cdkn3, Cdr2, Cep20, Chac2, Chchd1, Chid1, Ciao2a, Cibar1, Ckb, Cmc2, Cnih1, Coa3, Coa6, Colec10, Commd1, Commd9, Cops9, Cox14, Cox17, Cox19, Csrp2, Cyb5r1, Desi2, Dhrs7b, Dpt,
Dynll1, E2f6, Eef1akmt1, Egln3, Erdr1x, Etfrf1, Fam162a, Fam220a, Fam81a, Fam98a, Fdx1, Fkbp14, Fstl1, Gcsh, Gk, Glipr2, Glrx, Glrx5, Gm10053, Gm12895, Gm12896, Gm13461, Gm14326, GM20390, Gm4724,
Gm7889, Gng11, Gpx1, Gpx8, Guk1, Gypa, H2bc4, Hba-a1, Hba-a2, Hbb-bs, Hbb-bt, Hbegf, Hibch, Higd1a, Hsd17b12, Hspa13, Hspb3, Hspe1, Hsph1, Igsf1, Itgb6, Kbtbd3, Kdelr3, Sco1, Klhdc8a,
Krt222, Lhfpl2, Lsm6, Lyrm2, Lzic, Maged2, Mdp1, Med28, Memo1, Mesd, Metrn, Micos10, Mkks, Mkrn1, Mlf1, Mocs2, Mpc2, Mrpl1, Mrpl13, Mrpl18, Mrpl19, Mrpl20, Mrpl46, Mrpl49, Mrpl53,
Mrpl9, Mrps16, Mrps22, Mrps27, Mrs2, Msrb2, Mydgf, Ncbp2, Ndufaf5, Ndufaf6, Ndufaf7, Ndufb2, Ndufc1, Ndufs4, Nedd1, Nkiras1, Nme1, Nmrk2, Nts, Nudt19, Nutf2, Oxct1, P4ha1, Pabir2, Pdss1,
Pdzd11, Pgam1, Pik3r3, Pkia, Plod2, Ccn3, Pno1, Pnpt1, Poglut2, Pole4, Polr2g, Postn, Ppa1, Ppil1, Prdx1, Prdx4, Prrx1, Prxl2b, Psma1, Psmd14, Pstk, Ptcd3, Ptges3l, Rab31, Rab5if,
Ran, Rangrf, Reep5, Rhobtb3, Rnf121, Rnf7, RP23-402O17.1, Rpl7l1, Rps19bp1, Rps27l, Sccpdh, Scn1b, Scoc, Sdhaf4, Sec61g, Selenof, Sema3c, Serpinh1, Sir2l1, Slc4a1, Slirp, Smim26, Snca, Snrpf, Snx7,
Specc1, Spon2, Spryd7, Spsb4, Srpk3, Ssr1, Stard4, Taco1, Tceal5, Thyn1, Timm22, Timm8a1, Timm9, Tmed1, Tmem126a, Tmem126b, Tmem147, Tmem14c, Tmem208, Tmem242, Tmem256, Tmem35a, Tmx2, Tomm5, Tpm4,
Trappc2, Triap1, Tsc22d1, Tsen15, Tsfm, Tstd3, Tuba4a, Tubb4b, Tubb6, Txnl4a, Ube2f, Ube2l6, Ube2n, Ube2o, Ung, Uqcc1, Uqcc2, Uqcr10, Usp14, Uxs1, Vti1b, Yae1d1, Yars2, Zdhhc2, Zfp617

Gene set: Postnatal 10 Scn1B Ventricle GSE136535 1
Study: GSE136535
